Organism: Homo sapiens
Source: BioGRID ORCS
Library: Avana (CRISPRn, knockout, Cas9)
Format: Pool, negative selection
Genes scored: 17670
Analysis: CERES
Hit criterion: Score.2 (FDR) < 0.05
Study: Meyers RM (2017), PMID 29083409

Hits (1730):
POLR2L, TBC1D3C, WEE1, PSMB3, CDC45, RAN, NIP7, RPS20, H3C15, BUB3, RPL37, VCP, RPL9, GINS2, DBR1, FAU, SNRPF, CCND1, THAP1, PCNA, RRM2, RPL12, SS18L2, HAUS1, PSMD7,
PSMB6, RNPC3, NCAPG, RRM1, GUK1, KPNB1, ALG2, AIRIM, CDCA8, RPS11, NUP43, NCBP2, YRDC, POLR1C, SF3A1, POLR3K, SMU1, SNAPC3, CDC5L, YARS2, CDC123, POLR2I, CIAO3, PRPF19, POLR2B,
EEF2, TRMT112, HNRNPK, ETF1, CHAF1B, CDC27, ATP6V0C, PSMA1, LUC7L3, AARS1, COPB1, GTF2B, CDT1, SNRNP25, COPS6, SF1, XRN2, CDK7, SRSF7, NARS1, CDC23, TXN, AFG2B, LSM2, TXNL4A,
RACK1, DDB1, LONP1, PRELID1, POLR2J, SNRPD1, SNRPD2, EIF2S1, ATP1A1, FMC1-LUC7L2, DHX37, PSMB4, PELP1, RPL23, RPL4, KIF11, SNRPA1, ATP6V1A, SUPT6H, RPS9, FARSB, PSMA6, PDCD2, UTP4, POP5,
PSMD6, PRPF8, POLR3H, WDR82, CCT3, MYC, URB1, ATP6V1B2, RPS6, WDR43, SARS1, ESPL1, MAK16, SNAPC2, GINS1, RPS29, GGPS1, SRBD1, PSMD14, COPA, SDE2, PSMA3, RFC2, SNRPE, SF3B5,
OSGEP, TAMM41, RUVBL1, NEDD1, SNRPB, SFPQ, TSR1, RSL24D1, MMS22L, SPC24, RPL8, RPL5, WDR77, DPAGT1, DONSON, PAFAH1B1, TOP2A, RNGTT, ATP6V1F, DHX8, ZNHIT2, GPN2, SLC39A7, TINF2, DAD1,
POLR3B, GEMIN5, PCBP2, BRF2, PSMA5, RBM22, RPS13, DUT, RPL32, MED11, DTL, SUPT5H, CLTC, RPL24, EXOSC6, ANAPC11, CRCP, INTS11, MASTL, CTCF, POLE2, BUB1B, PPP1R2, NFS1, VPS25,
TBC1D3H, ORC6, PMPCB, POLR2D, TMED7, DHDDS, SRP14, UTP20, LYRM4, TRRAP, MED30, YARS1, MED8, RPAIN, RFC3, PHF5A, CPSF4, CDC7, ATP6V0B, ISCU, EXOSC3, XRCC6, CDK1, RPL10A, PLK1,
CLNS1A, SRSF3, NOL6, SNRNP200, MRPL33, PSMG4, PSMA4, CHMP6, WDR74, POLR2A, XAB2, RAE1, NEDD8, ANKLE2, COPG1, DYNLRB1, PSMD3, TARS1, BUD31, UTP15, CENPA, ATP2A2, SOD1, RPL27, UBTF,
WDR18, RPA1, PMF1, MCM7, CHERP, POLR3A, MAD2L2, PSMD4, ZMAT5, BUD23, SCAP, NUP205, PUF60, ZBTB11, TUBGCP2, SSRP1, WDR75, POLD3, RCC1, ZMAT2, RPAP1, LTO1, RPS19, CENPN, NUDT21,
TCP1, ADSL, GRPEL1, SNW1, TOMM22, SMC2, SNAPC1, TBL3, DNM2, RPL18, MVK, NOP56, ST20-MTHFS, TAF6, RPS25, RPL3, PPWD1, TAF1C, EIF3H, PSMC5, TIMELESS, SAP30BP, PRPF38B, DDX49, NUP93,
SF3B4, INTS9, NACA, HNRNPC, RPS8, PHB1, NUS1, MTBP, NCBP1, HSPE1, RACGAP1, CSNK2B, DDX55, RPS16, LRR1, SLC25A3, DCLRE1B, DDX54, CCT4, MRPL21, TUT1, NOL10, EIF2B3, CDC20, CPSF1,
TNPO3, HSPA5, MARS1, UBR4, SF3A2, TRIAP1, PDRG1, YJU2, EIF3D, INTS3, PMPCA, UTP3, CDC16, COPB2, ELOB, RPP21, PFDN2, HYOU1, EIF5, GTPBP4, POLR2E, GPN3, SMARCB1, RPS24, HAUS5,
SNRPG, VARS1, UBE2N, DDX41, RPN1, RPL11, EIF3CL, HEATR1, PPP1R15B, TBCB, FBL, YKT6, GEMIN6, MCM2, ESF1, CEP43, WNK1, POLR1A, CIAO1, PSMD13, FCF1, MTOR, RRN3, SRSF2, UBL5,
RPL7, RRS1, RPL14, EIF3E, WDR7, EIF3A, ARMC7, RABGGTA, XPO1, WDR55, RBM8A, ERH, MARS2, PSMB5, PSMC3, NOB1, DDX56, RPS15A, PSMA2, ELP5, PCBP1, NELFB, PPP4C, MFAP1, ATP6V1G1,
RUVBL2, BIRC5, NXF1, NDC80, CARS1, WDHD1, COPS5, SF3B3, SHQ1, RPP30, DARS1, ECD, DNAJC17, ZPR1, TIMM10, MRPS21, TTC27, NSF, ACTL6A, SMN2, NUP133, SEC13, UBE2M, CUL1, WDR5,
PPP6C, SRSF11, DTYMK, NSMCE3, EXOSC8, RPL31, PRMT1, TANGO6, MNAT1, CKAP5, SOD2, MCM5, RBM28, SLC7A6OS, RPS27A, SNAPC5, METTL16, UBA2, KARS1, TRAPPC4, EEF1G, PLA2G10, THOC1, CRNKL1, GSPT1,
FXN, CFAP298, RPS19BP1, RPP40, NIFK, EPRS1, RPA3, TTI2, EIF4A1, HSPD1, TARS2, TAF5, EIF3B, CDK9, ALG11, NOP16, RPF1, CSE1L, NUDC, ELP3, GRB2, TFRC, SNRNP70, PGS1, SPC25,
HNF1B, MTREX, PABPN1, SCFD1, SRFBP1, AURKB, RPS14, SNRNP35, MAT2A, MDN1, TOMM20, YJU2B, ALG1, DHX33, SMG1, DDX47, LETM1, ARIH1, PI4KA, MRPS34, NOP2, CMTR1, RPL36, GTF3A, TRAIP,
RPA2, FIP1L1, MIS18A, SSU72, PRPF4, GPN1, CHMP2A, CPSF2, BCLAF1, ARL2, ALDOA, LRPPRC, PWP2, ILF2, DDX10, U2AF2, IK, NOP14, EIF6, TICRR, PAM16, DCTN6, AP2S1, RBBP5, RAD21,
PRC1, SART1, CDC6, TRNT1, NOP10, RPL19, SEC61A1, NOP9, HARS1, USP36, DYNC1I2, CLP1, ERCC2, RPL27A, ANAPC4, CHMP5, EIF3I, RNF4, DHX15, RNPS1, PPP2R1A, SPOUT1, WBP11, ALG14, NVL,
CNOT3, IARS1, QARS1, EP400, PPP1R8, U2AF1, HSPA9, RPL26, AURKA, TBCC, SRP72, RPS3, MCM4, TRAPPC3, EIF1AD, PSMB2, RPS12, BOP1, PRELID3B, PKMYT1, SAE1, FAM86B1, RPL6, POLR3F, POLR2G,
TRAPPC1, RBM19, RPLP0, CYC1, GNB1L, TOP3A, NUF2, SBNO1, TRAPPC8, TONSL, CENATAC, ZNF830, RMP64, EXOSC10, PAK1IP1, PPP1CA, CCDC86, PRPF31, EIF3M, PABPC1, NSA2, SMC3, GPS1, SYS1, NCAPG2,
FNTB, TAF10, PAXBP1, SUPV3L1, KTI12, COPE, IPO7, RRP12, RPL35, OTOP1, FBXO5, MAU2, RBM17, EBNA1BP2, HIRA, FEN1, INTS5, SNRNP27, PSMC2, TPX2, PSMG2, DYNC1H1, UFD1, CEBPZ, NOC3L,
DMAP1, RPL13, DDX42, CCNH, FOXD4, CAPZB, MTPAP, H2BC11, RPS3A, DNAJC9, KANSL3, RPP14, PRPF6, STX5, GTF2A2, CCNA2, SRP54, NMT1, GFER, THOC3, BRIX1, GGTLC2, GTF3C6, ZNF492, SART3,
TOMM40, URI1, PCF11, UBE2I, WDR12, NOL9, RPS17, ATL2, SEC63, RPSA, PPP2R3C, CENPK, PRMT5, NAA50, NUP85, GMPS, IFITM2, THOC7, ACTR2, PDAP1, TMEM258, MRPL27, RPL38, GINS4, COX17,
COG3, RBM25, ZNG1B, RANGAP1, RPL17, IMP4, SMG5, WARS1, ARF4, CDC40, REV3L, SENP6, EIF3G, CACTIN, RARS2, VPS41, THOC5, SRSF10, RPE, SNRPD3, ELP6, PRPF38A, PSMG3, ANAPC2, SDHD,
TMED2, DHPS, INTS4, LSM7, DDX23, ANKRD20A2P, PSMA7, PDCD11, PTPN23, UPF2, CDC42, MRPL57, URB2, GINS3, NOC4L, TAF7, HMGCS1, HAUS6, SRRM1, ATP6V1H, RABGGTB, PRIM1, E4F1, MRPS23, POLR2C,
CDAN1, CUL2, PC, POLD1, ILF3, KIN, NOP58, RRP15, ISCA2, PELO, DDX11, POLD2, COQ4, RRP7A, DDX27, RPS7, NDUFB10, GTF2E2, COX7C, PPP1R12A, SRP19, SNU13, IARS2, GTF2H4, RPAP2,
MEPCE, RPLP2, RBM39, ISY1, CRLS1, NPLOC4, CENPW, RBM48, NLE1, MRPL38, SLU7, DCTN5, MRPL49, CIAO2B, PTPMT1, GRWD1, SNAP23, RPL7A, SARS2, YPEL5, POLR2F, PFDN6, PSMC6, BRF1, MRPL18,
MED6, INTS1, TSG101, ACTR6, PTDSS1, VPS51, COPS4, TPR, TRAPPC5, MCM3AP, TMA16, POLR2K, COASY, DERL2, SBDS, CMPK1, NUP98, SASS6, ATF4, NUTF2, LSG1, PSMD12, SACM1L, POLE, GAPDH,
ATR, TERF2, CCDC59, ECT2, RGPD6, RTCB, ROMO1, MED26, PPA1, ALYREF, XPO5, OR4F4, PGD, PWP1, USP8, BYSL, UTP18, NDOR1, RPS2, INCENP, ELL, RAD51, CHEK1, TARDBP, RAB6A,
MRPL10, AQP7, EMC3, GNL2, CTU2, FDX1, NMD3, INTS7, AHCTF1, SUGP1, MRPS24, BRD4, RTTN, VPS13D, EIF2B4, GEMIN7, IPO9, RPS28, DNAJA3, NUP54, VMA22, ESS2, H2BC13, PPIL4, ANAPC1,
KRTAP5-7, TUBG1, RPL15, SNIP1, CHAF1A, PES1, CHD4, ATP5F1C, EXOSC5, IFITM3, RPS18, TICAM2, AFG3L2, SOX9, PPP2CA, MIS18BP1, UBA3, EWSR1, TAF8, MRPL12, RBBP4, TRAPPC11, MRPL43, LSM4, ELP1,
RSL1D1, RPL18A, PTPA, DDX21, EIF4A3, TBCA, CIAPIN1, RBAK-RBAKDN, PPP1R11, PSMB7, VPS28, KRABD5, SNRPC, UBAP1, ELOA3BP, SPRTN, NPIPA1, CNIH4, EMC4, H3C13, GEMIN4, TFB2M, NBAS, H2AC20, TIMM44,
DSN1, CSTF1, INS, CDCA5, RBM14, MRPS11, CCT2, SYMPK, TTF2, ACO2, CHCHD4, PLK4, EXOSC2, RPL37A, SNF8, YEATS4, EMC7, NAE1, UPF1, LENG8, SMNDC1, TYMS, RAD9A, WDR3, HARS2,
POLR1E, RINT1, SF3B1, MRPL14, PTPN11, NCAPH2, POP1, ZNF317, HYPK, RMI1, EIF3F, TTK, RNMT, RAB10, DENR, METTL17, RIOK2, MRPL53, ZNHIT3, HNRNPU, BANF1, TSEN54, EIF2B1, DPH3, CSTF3,
KCMF1, GARS1, KIF23, RPF2, SPCS3, CLK2, VIRMA, DOLPP1, MRPL4, CEP152, GTF2H1, POLR3D, SNUPN, MED4, STRAP, EIF2B2, KRI1, CHORDC1, SMC4, EARS2, RPL34, LSM3, USE1, NCAPD3, NRF1,
PPARGC1B, ASZ1, GTF2A1, CHCHD2, TFIP11, PTCD3, CCNK, DR1, SEH1L, PSMD2, NPAT, EXOSC4, MVD, GOSR2, POLA2, POLR1B, MAGOH, PSMD1, POLR3E, BMS1, COPS3, HAUS3, ACD, VHL, RPS5,
SGF29, PPP1R10, LAMTOR4, SEM1, MYO1H, KRAS, PPA2, LSM8, MRPL15, DHODH, EEF1A1, HINFP, ACIN1, MRTO4, TUBGCP5, ARCN1, RPLP1, TBCE, ZBTB35, 729574, VPS33A, MRPL34, POLR3C, DCTN3, MCM3,
RNF40, HNRNPM, SRRM2, UQCRC2, NOPCHAP1, ATP5MF, PMVK, TEDC2, PHF12, MRPS7, CNOT1, HJURP, NOTCH2NLA, TTI1, AKIRIN2, TBCD, IMP3, NHP2, MPHOSPH10, AQR, GOLGA8K, CWC22, GTF3C1, EFTUD2, SF3B2,
NUBP2, MRPL16, CDC73, PRPF3, MRPS18B, TGS1, ABCE1, KLC2, NAA20, PPAN, ERAL1, ADAT2, AK6, MED28, SRRT, PSMD11, USP7, ALG1L1P, MRPL17, METAP2, MRPS6, NAT10, PCDHA4, PHB2, EEF1B2,
SRSF6, SMG6, NOL12, HDAC3, PYM1, RABIF, MED17, NFYC, POLR1H, SYF2, NRDE2, MST1, DDOST, HAUS4, OSTC, KAT8, PSMB1, VMA12, INTS8, EXOSC1, GCN1, CEP192, RPN2, NCAPD2, EMC1,
METTL3, RBMXL1, OIP5, METAP1, ZC3H8, RBBP8, EIF3J, SKIC8, NELFA, DDX20, COPS8, SUMO2, COA7, TOPBP1, LIAS, TTC1, TAF1B, BCAS2, C19orf53, BDP1, NUP214, AP2M1, UQCRC1, RFC5, NAPG,
RPS15, EXOC1, ATP6V1D, ARGFX, ZNHIT6, NAA15, GTF2E1, MMS19, PRORP, ATRIP, TIPIN, SETD1A, RPS23, NDUFB4, MANF, COQ2, CYCS, PIK3C3, CRAMP1, GMPPB, LSM6, RIOK1, ATP5ME, TUBB, DNM1L,
IMPDH2, UBXN4, EFL1, XRCC3, CPSF6, LTBP3, COPZ1, OR11H1, NFKBIE, ZMYND8, U2SURP, BANP, HGS, TSEN2, BCS1L, PIK3CA, HOXA11, NAA25, TTC4, SUGT1, PGAM1, ABHD11, LTB4R2, ATP5F1B, SRCAP,
USP5, HSD17B12, YEATS2, ADSS2, FLII, KRR1, NRBP1, SAP18, CEP131, VPS18, NDUFB8, SUPT16H, IPO11, TPT1, TELO2, CCT5, AHCY, POP7, CENPH, KIF14, NDC1, EXOC4, PNPT1, CDK2, TKT,
SRP9, METTL14, GTF2H2C, H2BC4, MRPS28, KMT2D, ABCF1, RICTOR, MRPS16, TFAM, CENPX, MCMBP, SF3B6, ELAC2, CWF19L2, URM1, H1-4, RCL1, CINP, RTEL1, PPP1CB, INO80B, ORC1, MTRNR2L8, PCID2,
STIL, ZNF468, MRPS5, ZNG1C, SRSF1, HNRNPH1, RPL23A, ZW10, IPO13, DDX18, MRPL9, UBQLN4, ZNF574, SLC35B1, ZFC3H1, POLR2H, SF3A3, UBE2L3, ARL4D, NOL8, PFDN1, NDUFAB1, SP2, COX6C, HSCB,
COX15, APC, SREBF1, SRF, PPAT, BORA, DDX19A, NAA35, RAD51D, UTP11, CRIPTO, SPCS2, NDUFB6, AFG2A, DDX59, CDC37, CTDP1, CCT8, DIS3, USP10, SNRNP48, ACTR8, NFATC2IP, ACTR10, UROD,
VPS37A, GLRX5, STON1-GTF2A1L, ST7, HEMK2, TUBGCP4, WDR46, PAICS, NPM1, SDHC, MBTPS1, EXOSC7, ZNF253, PPP1R7, GAK, PRRC2A, TUBGCP6, FECH, EIF4B, GET1, RNF20, KANSL2, FARS2, CDC26, MSTO1,
DPH6, DPY30, EIF4G1, MRPL28, DYNLL1, CHCHD1, H2BC14, PPIA, AARS2, CFL1, FDPS, CDK11A, NHLRC2, TLN1, MRPS14, MRPL39, AAAS, ZCRB1, CTPS1, GSTT2B, EIF4E, H2AC8, DDX24, KAT5, CPAMD8,
NPB, SON, SFSWAP, COG2, DHX36, WDR88, FDXR, TMX2, EIF4G2, XRCC5, NDUFS5, TNNT2, TERF1, GLE1, TUBE1, RCC1L, CCDC174, GET3, SETDB1, NUP107, CTNNBL1, TES, DTX2, SDHB, FASTKD5,
CAV2, CDC42SE1, TEX10, SINHCAF, NOC2L, MXRA7, PDE4DIP, SEC61G, CENPT, STX18, SIN3A, SRPRB, PAF1, ZC3H18, CCNB1, NUBP1, H2AC12, ANAPC15, MED7, RFT1, MEAK7, CCDC85B, CYP26A1, ANAPC5, PREB,
RUMY2, NUP88, PLRG1, TBC1D3B, PPIL2, TIPRL, YPEL1, SKP1, POLG2, DHFR, NUP37, MRPS26, HK2, PTBP1, NDUFA6, CNP, PSMG1, NAPA, ACOT12, EPOP, YJEFN3, ZFP69B, PRDM10, EEF2KMT, CFDP1,
ANAPC13, BRCA2, ZNF559, OR5K2, RPS27, CYS1, MZF1, GTF3C4, MOCS3, PFN1, GTF3C5, NPEPPS, MDM2, INTS10, UQCRQ, NDUFAF7, MRPS35, SCD, TSC2, DCTN2, RAB11A, QRSL1, C16orf86, SLC25A28, DHX9,
MRPS12, DDX1, TEN1, MDH2, PPP4R2, RPTOR, SGO1, GLMN, RPS21, ZNF676, CPSF3, TSEN34, RPRD1B, CASC3, UQCRFS1, NKAPD1, TEKT2, NUP35, ATP5F1E, NSMCE1, NDUFAF4, H2BC6, STIMATE-MUSTN1, TWNK, TREML2,
TAMALIN, DNAJC8, PSME1, PDCD6, ATP5F1D, SEPHS2, PDS5A, MRPL41, WTAP, LCE1C, UFL1, DDN, ZNF816-ZNF321P, MCRS1, PFDN5, LEO1, SEC61B, BHLHA15, CENPC, RPL36AL, POLR1F, C9orf78, RAD17, RANBP2, GNL3,
GCSH, UXS1, MRPS22, TAF6L, DOHH, CHTF8, SLBP, CAD, LIN54, CFLAR, INTS12, EIF5A, TIMCC, YBX1, LRRC37B, PAGR1, NCAPH, PPIAL4D, CCAR1, TOR2A, EXOC7, LRRC3C, UTP25, WDR26, H2BC18,
CCNL1, NUP155, RNF8, MED19, DNAJC11, UQCRH, JAZF1, INTS15, HROB, KLHL11, DNTTIP2, WDR83, VMP1, FLOT1, COG4, CHMP4B, PET117, RBM42, THG1L, ZNG1E, MYBL2, KDM2A, H3-3A, PRKRIP1, CAP1,
NOM1, PIK3R4, MLST8, FAM229A, TUBGCP3, ZNF687, FAM133B, PRPF40A, CACNB3, INTS6, PPIH, TEFM, CHMP1A, DRG1, KIF18A, AGAP6, TMEM41B, RAB4A, TSFM, MRPL32, NUDT4, OGFOD1, WDR73, RNASEH2C, YY1,
STRIP1, MRPS27, ISG20L2, PKM, RTRAF, CS, MYBBP1A, SRP68, CCT6A, GBF1, HUS1, PDCD5, ATP2B4, POGZ, RTF1, FARSA, ACTB, SREK1, PITPNM1, MRPL55, VPS29, CPNE7, MAX, PNKP, SMG7,
USP37, CTR9, OPA1, YAE1, TIMM13, TADA2B, BNIP1, UQCRB, NOS1AP, LINC02875, BCAN, GFM1, FNBP4, ZNF688, RPAP3, SACK1E, HNRNPR, DDX5, GJA3, POLRMT, COG7, NSMCE2, NDUFA2, GAS2L2, TXNL4B,
H2AC4, ATP6V1E1, ATP5MC1, ATP6V1C1, EXOC2, AGAP5, SARNP, FPGS, STX4, CORO6, MRPL2, POLQ, USPL1, AGO1, MED24, LAMTOR3, MED22, MRPS18A, SLC38A1, UQCC2, BCL2L1, SURF6, LIPM, MRPS9, GTF3C3,
LRRC75A, PPME1, C1QBP, RPL26L1, NUP62, THAP11, KRT10, WDR54, PAQR6, CDIPT, CCP110, MOK, SPRR2G, CTNNB1, ATP1B3, AP1G1, DPY19L2, MRGBP, EIF3L, YTHDC1, NPC1L1, TAF2, LINC03124, RBM23, CEP85,
PHKG1, TCF7L2, PGBDF, HMGB1, MEX3A, DAP3, LSM11, KRTAP4-2, TSSK4, FOXD4L6, NFYB, METTL1, FAF2, PDCL, ATP5PO, UAP1, CHMP7, PPIE, TADA3, RNF115, B4GALT3, ABHD17A, BAP1, SMC6, WDR25,
KATNB1, SDHAF1, SLC39A10, PMM2, NDUFAF8, KRT6A, ORC4, TIMM22, ZACN, TMEM242, NDUFA8, NDUFAF3, UBR5, HOXC10, POT1, CFAP20, UBE2D3, NBPF15, RSRC2, CACNA1G, CTBP2, ELMOD3, AAMP, UBE2O, CUL7,
NOP53, MGAT1, KPNA6, RRAD, ARHGAP23, DDX46, HES7, BOLA2, ANKRD49, KBTBD2, LARS2, SGCE, MRPL19, MAEA, PEF1, EIF1, RIC1, GOLGA6A, TRIM49C, PHAX, TEPSIN, TBC1D29P, DICER1, FOXC2, MMACHC,
CADM4, H2AC7, UBA5, PRAMEF6, KRT17, KRTAP10-9, EXOC8, DPPA2, VARS2, SDHA, VPS16, NFRKB, CLSPN, KDM8, SSBP1, ASF1A, HAPSTR1, GABPA, PYGM, CNOT2, MAZ, THOC6, DDX52, TEDC1, POLR1G,
TCERG1, AP1G2, SNRNP40, NT5C, PRODH

Screen: Cell-essential genes in MKN45
To identify gene hits at an FDR < 0.05, ORCS estimated FDRs for the CERES Avana dataset using customized gold-standard positive and negative sets of genes. The custom positive set included genes essential in at least 90% of cell lines in both the CERES Avana dataset (PMID:29083409) and the 10 lines included in Bertomeu et al. (PMID:29038160). The custom negative set included genes essential in zero cell lines from one of the two datasets and in <=10% of the other dataset.
Cells: MKN45 (Gastric Adenocarcinoma Cell Line)
Setup: Timecourse, 21 Days
Phenotype: cell proliferation
